acetylsalicylic acid-1145
Homo sapiens, Harmonizome dataset CMAP Signatures of Differentially Expressed Genes for Small Molecules

Set type: small molecule perturbation
Association: gene-small molecule associations by differential expression of gene following small molecule perturbation
Measurement: gene expression by microarray

Increased expression (99):
ABCF3 ACOX1 AGT AP2S1 APAF1 APLP2 APOH ARHGAP1 ARMC9 BCL2L2 CAPG CCT6B CD300C CDC25C CDKN2A CERT1 CNOT8 CNTN1 CPTP CSTF2T CTNS DNAJB12 DNAJC1 DRD2 EEF2KMT
EFEMP2 ELAC1 ELF2 EXOSC9 FAS FCF1 FCN2 FGFR1 FHL1 FMO4 GPD2 GPR19 GTPBP4 IFIT2 IFT38 IKBKB IL3RA ITSN1 KIAA0753 LAMP1 LARP4B LILRB3 LTBP3 MAPKAPK2 MCL1
MDFIC MED20 MED31 MINDY3 MRTFA MYOF NAIP NEURL1 NRF1 OR1D2 PCNX2 PILRA PLK3 PTGER4 REEP1 REST RHBDF2 RHOH RPL23AP32 RPS9 RUNX1 SC5D SCARB1 SERPINI2 SLC16A4
SLC29A1 SMA4 SMCO4 SMR3A SNAPC5 SOX12 SPTAN1 STAT5B TLR1 TM2D1 TMEM259 TNFRSF10D TNNT1 TOP3A TPD52 TRAFD1 TRAIP TRAPPC14 TRIM23 UPF3A URB1 WBP4 ZBTB25 ZCCHC24

Decreased expression (99):
- SREK1IP1 (SREK1 interacting protein 1)
- ZDHHC7 (zDHHC palmitoyltransferase 7)
- RPA4 (replication protein A4)
- ZDHHC18 (zDHHC palmitoyltransferase 18)
- ETV6 (ETS variant transcription factor 6)
- DGLUCY (D-glutamate cyclase)
- FAAP100 (FA core complex associated protein 100)
- RAD54L2 (RAD54 like 2)
- MAST3 (microtubule associated serine/threonine kinase 3)
- C11orf21 (chromosome 11 open reading frame 21)
- BRD9 (bromodomain containing 9)
- CD1D (CD1d molecule)
- LRRC42 (leucine rich repeat containing 42)
- BRPF1 (bromodomain and PHD finger containing 1)
- DGAT1 (diacylglycerol O-acyltransferase 1)
- FBXW7 (F-box and WD repeat domain containing 7)
- ZNF10 (zinc finger protein 10)
- CFAP44 (cilia and flagella associated protein 44)
- SEMA4D (semaphorin 4D)
- PLTP (phospholipid transfer protein)
- NR1H2 (nuclear receptor subfamily 1 group H member 2)
- PTDSS2 (phosphatidylserine synthase 2)
- AURKB (aurora kinase B)
- URM1 (ubiquitin related modifier 1)
- AGO4 (argonaute RISC component 4)
- BAK1 (BCL2 antagonist/killer 1)
- MUL1 (mitochondrial E3 ubiquitin protein ligase 1)
- FAM86B1 (family with sequence similarity 86 member B1 (gene/pseudogene))
- FAM50B (family with sequence similarity 50 member B)
- NTHL1 (nth like DNA glycosylase 1)
- C8ORF60
- FBXL7 (F-box and leucine rich repeat protein 7)
- DVL1 (dishevelled segment polarity protein 1)
- ARFGAP1 (ARF GTPase activating protein 1)
- MREG (melanoregulin)
- LPAR4 (lysophosphatidic acid receptor 4)
- WASF3 (WASP family member 3)
- ERN2 (endoplasmic reticulum to nucleus signaling 2)
- ERCC8 (ERCC excision repair 8, CSA ubiquitin ligase complex subunit)
- SLC25A10 (solute carrier family 25 member 10)
- PEPD (peptidase D)
- SIPA1 (signal-induced proliferation-associated 1)
- AKT1 (AKT serine/threonine kinase 1)
- NAA80 (N-alpha-acetyltransferase 80, NatH catalytic subunit)
- GOLGA3 (golgin A3)
- TMEM254 (transmembrane protein 254)
- ASAP1-IT1 (ASAP1 intronic transcript 1)
- FOXN2 (forkhead box N2)
- ARHGAP12 (Rho GTPase activating protein 12)
- IL4R (interleukin 4 receptor)
- RPAP1 (RNA polymerase II associated protein 1)
- OPA3 (outer mitochondrial membrane lipid metabolism regulator OPA3)
- GUSBP3 (GUSB pseudogene 3)
- ALG3 (ALG3 alpha-1,3- mannosyltransferase)
- TRDMT1 (tRNA aspartic acid methyltransferase 1)
- SPATA2L (spermatogenesis associated 2 like)
- GORASP1 (golgi reassembly stacking protein 1)
- MED24 (mediator complex subunit 24)
- CORO7 (coronin 7)
- SLC29A3 (solute carrier family 29 member 3)
- H1-4 (H1.4 linker histone, cluster member)
- KIFAP3 (kinesin associated protein 3)
- SEC31B (SEC31 homolog B, COPII component)
- ZC3H3 (zinc finger CCCH-type containing 3)
- ZBTB48 (zinc finger and BTB domain containing 48)
- SNHG20 (small nucleolar RNA host gene 20)
- H1-10 (H1.10 linker histone)
- FKBP5 (FKBP prolyl isomerase 5)
- ARID3B (AT-rich interaction domain 3B)
- CRYBG1 (crystallin beta-gamma domain containing 1)
- DYSF (dysferlin)
- PISD (phosphatidylserine decarboxylase)
- MTERF1 (mitochondrial transcription termination factor 1)
- CXCR2 (C-X-C motif chemokine receptor 2)
- USP5 (ubiquitin specific peptidase 5)
- DYRK3 (dual specificity tyrosine phosphorylation regulated kinase 3)
- CLSTN1 (calsyntenin 1)
- TTC4 (tetratricopeptide repeat domain 4)
- MAP4K2 (mitogen-activated protein kinase kinase kinase kinase 2)
- SLC38A12 (solute carrier family 38 member 12)
- RTL8C (retrotransposon Gag like 8C)
- ZDHHC11 (zDHHC palmitoyltransferase 11)
- DENND1C (DENN domain containing 1C)
- NAA40 (N-alpha-acetyltransferase 40, NatD catalytic subunit)
- BLOC1S1 (biogenesis of lysosomal organelles complex 1 subunit 1)
- NABP2 (nucleic acid binding protein 2)
- SHARPIN (SHANK associated RH domain interactor)
- MACF1 (microtubule actin crosslinking factor 1)
- FAM53B (family with sequence similarity 53 member B)
- TYW2 (tRNA wybutosine-synthesizing protein 2)
- TSPYL2 (TSPY like 2)
- ELP6 (elongator acetyltransferase complex subunit 6)
- QTRT1 (queuine tRNA-ribosyltransferase catalytic subunit 1)
- TEDC2 (tubulin epsilon and delta complex 2)
- ZNF747 (zinc finger protein 747)
- ARHGAP17 (Rho GTPase activating protein 17)
- AAAS (aladin WD repeat nucleoporin)
- CLSPN (claspin)
- SLC9A8 (solute carrier family 9 member A8)
